Organism: Homo sapiens
Source: Harmonizome dataset LINCS L1000 CMAP CRISPR Knockout Consensus Signatures
Set type: gene perturbation
Association: gene-gene associations by differential expression of gene A following perturbation of gene B
Measurement: gene expression by L1000 assay

Increased expression (250):
CETN2, EREG, MAP7, NETO2, CSTA, PRPF4, KLK6, E2F2, CDS1, HOPX, TSPAN13, CEACAM6, MPZL2, TNC, EPCAM, FASN, MEIS1, CEACAM5, CDH1, CELSR1, CRIP2, RAD23B, SPINT2, TPM2, RAB25,
AQP3, SH3YL1, SLC5A6, NSDHL, AMIGO2, S100A9, DES, HMGB3, SLC2A4RG, IMPA2, CRYBG1, BIRC5, AMH, MSMB, AREG, SERPINB6, PPL, CDC42, VAMP8, POLE3, MAP3K5, CCNB2, LSM5, MMP10, CYB5A,
HADHA, SET, GRB7, KRT13, HSD11B1, SPRR3, COG7, SLC15A2, SLC22A4, PBX1, PPA2, HS3ST1, NME4, LITAF, LTA4H, AMMECR1, EIF4E, CCNA2, S100A8, ANP32A, ACLY, CRABP2, KRT6A, TSEN2, KIF20A,
ERMP1, CLCA2, MANSC1, NTS, LMNB1, COPS7A, HSDL2, SCGB2A2, GPD1L, COQ2, SCGB2A1, CST6, PCNA, RPS4Y1, ICMT, PLEKHF2, SCGB1A1, BSPRY, KANK1, USP7, IGFBP2, PRKAG2, CDKN1B, TRIM2, FABP4,
GABRP, SLC44A4, CHEK1, ESRP1, NCAPD3, SRSF1, DUSP3, MMRN1, YTHDF1, LAPTM4B, MTA1, TUBA1A, SPAG6, ENOSF1, XPO7, SKIC8, CCDC85B, ARID4A, TMEM231, GMDS, DLGAP5, OIP5, AGR2, NR2F1, TCFL5,
LIG1, NEBL, PPP3CA, RHCG, S100A14, PDIA6, GRHL2, GAS1, PCLAF, ZNF204P, UPK1B, GGCT, NUCKS1, SLC37A4, EOGT, MCM6, FXN, HAUS4, LLGL2, ALDH5A1, PPP1CB, STOM, LGALS13, TDP1, RNF43,
PIP5K1B, MB, CNN1, CTSW, SERPINB3, SPRR1B, KRT23, MED6, METAP1, OPN3, TARBP1, SORL1, DAAM1, P3H4, ECPAS, PSMD5, UNG, MSMO1, GDE1, ODAM, SNCA, P4HB, NUP85, CYP2B6, ADO,
AMACR, ITGAE, RPL10, SLC27A2, TRIP13, ENPP2, GINS1, AKAP7, NRGN, PPM1H, RNGTT, PLPP2, FERMT1, IMPDH2, NUDT21, ST14, GPSM2, TGM2, KCNN4, ACSL5, ZNF185, GSTA4, RBMX, PRSS8, MNAT1,
POP4, CD9, IL20RA, GCA, RHOA, LY6D, CDC42EP4, PPP2R5C, TAGLN2, APOD, DCXR, CCDC81, PRC1, POLE2, GALNT14, BZW2, ITGB6, VBP1, NAA50, ASF1B, FZD5, KRT8, JPT1, IDH2, MUC16,
ERG28, BANK1, PIGN, GLO1, MAD2L1, SUMO3, RAB40B, SIAH2, PEX7, SFN, ZNF750, B3GALNT1, CXCL6, IGLL1, ACTG2, RNASEH2A, PALMD, CTBP2, ACE2, NIP7, XYLT1, RLN2, AQP4, HMGN5, CSF2RB

Decreased expression (248):
MAGEA3 ATF3 AKAP12 ASS1 POSTN CLEC2B CCL20 TMEM176B NRCAM GNG11 PEG10 DDR2 COL11A1 LY96 EGR1 MAGEA12 UCHL1 NEAT1 TFPI2 THBS2 CXCL8 POU2AF1 PNMA2 ASNS STC1
SNAI2 ANK2 SGCE IL32 TMEM176A DHRS2 HMOX1 DDIT3 IL6 TUBB2B IFI6 PDZK1IP1 DYNLL1 CA2 H2AC6 ZEB1 RCBTB2 CHST2 BIRC3 SERPINA1 SPINK1 H1-2 H2BC12 SGK1 TRIB3
DUSP5 SULT1C2 RRAGD STC2 SLC25A46 COL1A2 BHMT2 RARRES2 SCG5 ANKRD10 IFIT3 CDKN1A H2BC5 PGGHG LIF SSX1 FGB CHI3L2 CTSL MXRA5 ZFPM2 GADD45A LOX GPC3 SCN3A
SCD5 DCN CCN2 NAV3 FN1 CMAHP CASP10 SLC39A14 PARP12 VNN1 C1S BNC2 IKBKE IFI27 PLAT IFIT2 HK2 NEFM CFB ATP2A3 BEX1 COL6A2 FGFR1 SPP1 BEX4
SOCS1 PLEKHM1 TWIST1 DMTF1 ABHD3 EXT1 PITX3 IGFBP5 TNFSF4 GAB2 MZB1 AKR1C3 RGS16 C3 PLIN2 CHPT1 TNFAIP3 NDRG1 BIRC2 MAP1B MT1X KLF9 DHDDS LUM HSPA6
CADM1 WDR45 EIF5A SAT1 SERPINE1 CRYAB XIC NCAM1 MAGEA1 IFI44 DNAJB6 FMOD COL6A1 GPR137B FGG FGA RHOBTB3 PMAIP1 ABAT PLAAT3 ISG15 TIMM9 ARHGEF2 TUBB2A IFI44L
SLC35G2 ROBO1 LPAR6 LEF1 ALAS1 GCH1 CD55 PLAAT4 IQGAP2 ISG20 TOX BGN SLIT2 FMO1 BBX GULP1 MT2A ENPP1 RPS27L DNAJB9 MCM2 FRS2 LGALS8 PEG3 GAS7
ANKRD11 CA12 MX1 CXCL10 GPRC5B KCNJ16 CHAC1 GLRX PPIF CYBRD1 FYN FUT8 ZIC1 RETREG1 DNAJB2 COL15A1 BACH1 TRANK1 MT1G NUPR1 DDX10 WSB1 TXNRD1 TCEAL9 EVI2A
SLC3A2 ADM ZBTB20 AGAP1 DOCK9 SYT11 FRZB FGF1 TYMP LGALS3BP NIBAN1 BTF3P11 PIEZO2 JAM3 TENM3 FCGBP CHIC2 CDK5RAP3 IMPA1 ORM1 KLF6 MMP2 JUNB NAMPT FAM117A
ITM2C SLC67A1 C1R PTGER4 ETS1 BST2 SLC4A4 WARS1 MT1E NRN1 CP IFIT1 MVP BTG3 ITGA6 PCDH9 MIR22HG FOSB DACT1 SLC46A3 PLSCR4 COL6A3 NID2

Gene list: CERKL
Link: https://ncbi.nlm.nih.gov/gene/375298
